Organism: Homo sapiens
Source: Enrichr library LINCS L1000 Chem Pert Consensus Sigs
Set type: genes differentially expressed after treatment with a drug or compound
Resource: https://maayanlab.cloud/sigcom-lincs/#/Download

Up-regulated or higher (248):
ABCC4, ADGRG6, ADIRF, AFP, AK4, ALCAM, ANPEP, APOA1, APOB, APOH, AREG, ARHGDIA, ARTN, ATP7A, AURKA, AUTS2, BTG3, CAST, CAVIN1, CBFB, CCL2, CCND1, CCND3, CCNH, CCT5,
CD36, CDC25A, CDCA3, CDCA4, CDH1, CDH11, CDK2, CDK6, CEBPD, CEMIP2, CENPN, CGA, CHMP6, CHN1, CIDEC, CLC, CLTB, CNOT7, COA4, COL2A1, COMMD10, COMP, CPA3, CRIP1, CRIP2,
CXCL14, CYB5A, CYP4B1, DAB2, DCK, DCTPP1, DDX21, DKK1, DLC1, DLK1, DNAJA3, DPH2, DTL, DUSP3, DUSP6, EBNA1BP2, EIF4E2, EIF5B, ELN, EMP2, ENPP1, ENPP2, ERAP1, EXOSC9, EZR,
FABP4, FASN, FCGBP, FERMT2, FGFR3, FHL2, FHOD1, FILIP1L, FOSL1, FST, GINS1, GINS2, GJA1, GLDC, GLIPR1, GOLIM4, GPC3, GPX2, GRAMD2B, GSTM3, HAT1, HELLS, HMGA2, HMGB3, HNRNPAB,
HNRNPD, HPGD, HSPD1, HTR3A, IGF1R, IGF2BP2, IL1R1, IL7R, JMJD6, JPT1, KANK1, KIF20A, KLF6, KRT18, LAMP5, LAPTM4B, LMNA, LMNB1, LPAR1, LPL, LPP, LSM6, LTBP1, LYPLA1, LYZ,
MAP7, MAPRE1, MBNL1, MCM10, MCM4, METRN, MID1, MIS18A, MMD, MME, MMP19, MRPL11, MRPL15, MRPS7, MSLN, MTCL1, MUC2, MX2, MYBL1, MYLK, MYOF, NAA15, NAT1, NCAPG, NDNF,
NDUFAB1, NEDD9, NLRP2, NOLC1, NOP14, NOP16, NR2F6, NUP85, NUP93, NUTF2, NXT1, PAK1IP1, PARP1, PARP2, PBK, PCK1, PFKFB3, PHACTR2, PHLDA1, PLIN1, PLK1, PNO1, PNP, POGLUT2, POLE2,
POLR3K, PON2, PPIF, PPP1R14B, PPRC1, PRRC1, PSMA7, PTGS2, PTX3, PUF60, PWP2, RASA1, RASIP1, RBMS1, RBP4, RCN2, REG3A, RHOBTB3, RNASE1, RRS1, RUVBL1, SDC4, SDF2L1, SELENOP, SERPINA1,
SERPINA6, SHCBP1, SLC20A1, SLC25A24, SLC26A2, SLC27A2, SLC75A1, SNRPG, SPATA2L, SPC25, SPINK1, SPINK4, SPON1, SPRY2, SRM, SRSF7, SST, SUV39H1, TAF1D, TDP1, THBS1, TICAM1, TIMM8B, TK1, TM4SF1,
TMEM47, TNS3, TRAM2, TRIP13, TSLIG3A, TSPAN13, TTR, TUBG1, TXNDC9, TXNL4A, U2AF1, UBE2C, UCP2, UGT2B28, UMPS, UPK1A, UPK1B, VCAM1, VCL, VDAC1, VRK1, WDR3, YWHAB

Down-regulated or lower (237):
ABHD4, ACSL1, ADA2, AGTPBP1, AKR1A1, ALDH1A1, ALDH1A2, ALDH1A3, ALDH2, ALDH3A2, ALDH9A1, ALOX5, AP1S2, ARG2, ARHGEF2, ARHGEF3, ASAH1, ASNS, ASS1, ATF4, AUH, BASP1, BCHE, BLNK, BLVRB,
BSCL2, BSG, BTG2, BTN3A1, C1QA, C5AR1, CADPS2, CALCOCO1, CAPG, CAPN3, CCDC28A, CCL18, CCNG2, CD164, CD52, CD55, CDC34, CDK19, CDKN1A, CEACAM6, CEACAM7, CEBPB, CELF2, CHAC1, CHI3L1,
CHI3L2, CHST11, CLCA2, CLCA4, CLEC2B, COCH, CSGALNACT1, CSRP1, CTH, CTSK, CXCL1, CXCL5, CYP1B1, DCLK1, DCN, DDIT3, DDIT4, DMPK, DNAJB1, DNAJB9, DPYD, ERP29, ETHE1, FADS1, FADS2,
FAM117A, FGL2, FGR, FIS1, FXR1, GABARAPL1, GABRP, GADD45A, GALNT12, GDF15, GNAS, GPATCH8, GPER1, GPX3, GRN, GSTP1, GYPC, HBP1, HECA, HERPUD1, HLA-E, HLA-F, HMGCR, HMGCS1, HMOX1,
HSPA6, IDH1, IFITM1, IFRD1, IL27RA, IL32, INHBE, INSIG1, IRS2, ISCU, ITGAM, ITM2A, JAG1, KDM3A, KIAA0930, KLHL21, KLHL24, KRT15, KRT17, KRT6A, KRT7, KYNU, LBH, LCN2, LDLRAD4,
LEF1, LETMD1, LMO4, LTA4H, LTF, LY96, MAFB, MAN1C1, MARCO, ME1, MICAL1, MKNK2, MKRN1, MLLT11, MMP7, MS4A4A, MSMO1, MT1X, MXI1, MZB1, NCF2, NDRG1, NFE2L2, NFIL3, NMRK1,
NPC1, NPL, NUPR1, ORAI3, P2RY13, PADI2, PCK2, PDZK1IP1, PFKM, PGD, PHGDH, PIEZO1, PIK3IP1, PLAAT1, PLD3, PLK2, PLTP, PLXDC1, POLR1D, PPL, PPM1A, PPP1R15A, PROM1, PSAP, PSAT1,
PTPRE, QPCT, RALGDS, RASSF4, RBP1, RCBTB2, RDH11, RGS2, RIOK3, RMND5A, RORA, RRAGD, RXRA, S100A14, S100A8, S100A9, SC5D, SCD, SCN3A, SCPEP1, SEMA4D, SERPINA3, SERPINB4, SESN1, SHMT2,
SLC1A1, SLC3A2, SLC7A5, SLC7A7, SLC7A8, SMIM7, SNX10, SOD2, SQSTM1, SREBF2, ST18, ST6GAL1, SUN1, SVIL, TBC1D31, TDO2, TGFA, TGM2, TKT, TLE5, TMEM158, TMEM45A, TMSB15A, TNFAIP2, TNFSF10,
TRIB3, TSC22D3, TUBB2B, TXNIP, USP3, VAT1, VEGFA, VLDLR, YPEL5, ZMIZ1, ZMYM2, ZNF277

Set: T-5345967
